Organism: Homo sapiens
Source: Harmonizome dataset LINCS L1000 CMAP CRISPR Knockout Consensus Signatures
Set type: gene perturbation
Association: gene-gene associations by differential expression of gene A following perturbation of gene B
Measurement: gene expression by L1000 assay

Increased expression (250):
MX1, PTGS2, STK10, IFI27, LYZ, GPX2, IFIT1, FCGBP, LGALS3BP, RELN, IFI44L, TCN1, MGLL, TGFBI, SYNM, TM4SF1, CYBA, CFB, IFI6, LY6E, TENT5A, C3, SRGN, RTN2, CEBPA,
CX3CR1, MX2, FABP4, S100P, LAMB1, PROM1, CXCL8, BEX1, ISG15, TGFBR3, NEFH, MELK, OAS1, XAF1, AZGP1, KCTD12, ITM2A, RGS5, IFIT3, SNAP25, CNPY3, PCNA, KANK1, HSPA1A, CRYAB,
LCP1, TYROBP, LAMA4, CD320, TSPAN13, CFH, TMT1A, IGFBP6, SPON2, IFI44, G0S2, COL6A3, AGTR1, A2M, KRT14, LMO2, S100B, ADIRF, BST2, PDGFD, MARCKS, CDKN2C, TSPO, ABCA8, CD93,
ZIC1, AQP1, RHOBTB3, RSAD2, CEACAM7, ATP8B1, SERPINB5, SORBS1, TRIM29, SPRY2, ADGRG2, OAS3, ACKR1, MCAM, PTPRN2, KRT23, CXCL14, HSPB8, ITIH5, IGFBP4, OASL, MRPS30, STMN2, NID2, AQP3,
PCOLCE, SCG5, HSD17B2, ZNF160, LGALS13, FBXW12, SRPX, GPC3, ARHGEF40, DHDDS, VPS4B, CASP1, FCGR3B, LAMP5, TCTA, SPINK1, SERPINF1, TRIM22, MGST2, ATP1A2, TIMM17B, BTBD3, OPHN1, PYCARD, MANSC1,
EFEMP2, APOL1, CFI, ADAT1, AHR, CD36, MXRA5, HLA-DPA1, NFKBIE, GNG11, LCN2, SLC75A1, RASIP1, FOSB, OLFML3, BIRC2, VCL, DDX60, NEFM, MBNL2, STAB1, F3, TGFBR2, COL9A3, KCNJ2,
FGFR3, MXRA7, MAB21L1, RET, SEMA5A, IL1RN, DDX21, ITGA6, CEMIP, CLTB, TIMP3, AKR1C2, LAMA2, PIP, MGP, SFRP1, SCGN, TESC, ECM1, OAS2, UBE3B, INA, SEPTIN10, AKR1B1, HERC6,
KIAA0930, PCDH17, SLC29A1, ASPH, DYNLL1, DKK1, HAUS2, PPP1R3C, HK2, LYPD3, VASH1, PIGG, TIMP4, ADD3, ZNF721, FABP5, GNE, HEY1, ITGA7, CARD10, PLIN1, FSCN1, MCM5, SNAI2, RBPMS,
CD248, IFIT2, CDH2, CFD, OLFM1, DHRS9, SLC20A1, SOWAHC, CGA, SSPN, HCLS1, CHRDL1, STS, GSN, RUNX3, RTN1, RNF128, SPRY1, GTPBP2, CD74, TRIM14, STAT6, ELN, CP, EPB41L3,
CCNB1, PRDX2, MMP7, SMTN, HLA-DRA, CACNA1A, PDLIM4, PGLS, PLIN2, IGF1R, ENG, ASS1, CCL19, APOLD1, CHGB, FZD10, VWF, COLEC12, COL3A1, TTR, BCAS1, FMOD, DLK1, NRN1, QSOX1

Decreased expression (247):
ARPP19, CD9, WASHC4, SPINT2, EREG, IARS2, GREB1, CSRP3, IGFBP2, RAD23B, MICAL2, EPCAM, GULP1, MYO5A, LMO3, SPTSSA, SLC47A1, LRIG1, GRB14, ENC1, COL11A1, DLST, MTARC2, PDGFC, YBX3,
CYP1B1, GOLM1, PALLD, BANK1, MEF2C, SCN3A, ALDH3A2, NRGN, SCNN1A, SLC2A5, NPC2, CLDND1, ZNF184, CDC42, ALDOB, CLMN, EZR, TACSTD2, SINHCAF, COL10A1, LGALS2, ITPR1, MICA, PHYH, ASPN,
ALDH6A1, SLC5A6, CHIT1, NFAT5, H1-0, CAMK2N1, PRMT1, RRAGD, SLC12A1, CCL18, EIF2AK3, TRAF4, DRAM1, GSTA1, PIP5K1A, CRISP3, MT1G, SLC17A3, CCNB1IP1, F13A1, GANAB, ACSM3, SCD, ADPRM, CLEC2D,
FUCA1, SLC19A2, BAG2, RAB38, PRSS8, FBP1, POLG2, RAB4A, SGPP1, FOLH1B, MGAM, MEX3D, GADD45G, NKX3-1, FOXG1, MAGEA3, NKX2-1, SLC7A7, NOX4, ENO2, LTA4H, PDP1, MT1F, MSMO1, FOLR1,
CD52, NPY, ESD, WT1, TBL1X, COL4A5, ATG5, CYBRD1, RORA, ECI2, SMURF2, ANKS1B, PDIA3, TNS3, COL4A3, CHEK1, MMP11, EMX2, CMAHP, ADCY2, FBXO11, TCF7L2, MT1E, MARCO, RAB25,
PRP4K, RXRA, CSGALNACT1, PDZK1, CHST15, GTF2H4, AQP4, NPR3, MTHFD2L, TAF1A, ACP3, G6PD, DDR2, SLC7A9, ARPP21, SIAH2, IL27RA, HOXB6, TM7SF2, SEPHS1, GEM, SUMO1, CEP70, UBE2E3, CAPZB,
AGO3, PRPF19, ZNF107, PARD3, TNNT1, DAZAP2, NUDT21, ZNF37BP, SI, MT1X, MYH10, SUGCT, STAG3, MSLN, CD70, FZD5, SREBF1, NUSAP1, CLDN8, CRYM, TDRD3, ENPP4, PRR15L, MT1HL1, GPI,
PLS1, ADI1, SFTPD, NEBL, MME, LIPT1, MRS2, BPHL, HTR2B, SFTPB, ZNF277, HRK, RNF146, RHOA, CSPP1, TPD52L1, FLNA, BMP7, PRPF4, ERH, MRPL33, CYP27B1, ANKRD36, VAPA, ILF2,
YME1L1, MTPAP, BCAS3, MYB, TPTE, THEMIS2, GCH1, ASCL1, GALNT3, GNPTAB, CCDC93, VAMP8, GPATCH2, IL33R, RAB20, RELB, STK16, RANBP9, PRPF39, PLCB1, ANXA3, CAPN2, RRP15, ENPEP, SELENOT,
TMEM268, PEX3, ABHD17B, PPP4R3A, MT2A, DMXL2, KL, HOPX, CLDN7, TFEC, RPA2, TOX3, EDEM1, ZSCAN31, PLOD2, PRDX1, VCAN, H1-2, ZNF675, ATP6V0A4, FHIT, SAT1

Gene set: CRAT
carnitine O-acetyltransferase. This gene encodes carnitine acetyltransferase (CRAT), which is a key enzyme in the metabolic pathway in mitochondria, peroxisomes and endoplasmic reticulum. CRAT catalyzes the reversible transfer of acyl groups from an acyl-CoA thioester to carnitine and regulates the ratio of acylCoA/CoA in the subcellular compartments. Two transcript variants encoding different isoforms have been found for this gene. [provided by RefSeq, Apr 2012] (NCBI Entrez Gene Database, 1384)
Link: https://ncbi.nlm.nih.gov/gene/1384
